Organism: Homo sapiens
Source: Harmonizome dataset NIBR DRUG-seq U2OS MoA Box Gene Expression Profiles
Set type: drug perturbation
Association: gene-drug perturbation associations by differential expression of gene following drug perturbation
Measurement: gene expression by RNA-seq

Increased expression (18):
- ATP6V0B (ATPase H+ transporting V0 subunit b)
- MYL2 (myosin light chain 2)
- GUK1 (guanylate kinase 1)
- C19orf33 (chromosome 19 open reading frame 33)
- KRT18 (keratin 18)
- LSM7 (LSM7 homolog, U6 small nuclear RNA and mRNA degradation associated)
- RPL28 (ribosomal protein L28)
- TMEM160 (transmembrane protein 160)
- PTP4A3 (protein tyrosine phosphatase 4A3)
- POLR2L (RNA polymerase II, I and III subunit L)
- TNNI3 (troponin I3, cardiac type)
- RPS19 (ribosomal protein S19)
- TMEM258 (transmembrane protein 258)
- ITGB5 (integrin subunit beta 5)
- RPS15 (ribosomal protein S15)
- RPL18A (ribosomal protein L18a)
- FAU (FAU ubiquitin like and ribosomal protein S30 fusion)
- TMSB10 (thymosin beta 10)

Decreased expression (7):
KLF6, PLPBP, RBL1, REEP3, DZIP1, HELZ, ZC3H14

Gene list: AA-94-OG89_10uM
Dose=10uM, Detrothyronine targeting THRA (Novartis, 71212)
Link: https://pubchem.ncbi.nlm.nih.gov/compound/71212
